Bcl2 OE mouse GSE5811 sample 2590
Mus musculus, Enrichr library Gene Perturbations from GEO

Study: GSE5811
Set type: genes differentially expressed after knockdown, knockout, mutation or overexpression of the named gene
Resource: http://www.ncbi.nlm.nih.gov/geo/

Up-regulated or higher (329):
Rpl28, Zfpm1, Ppox, Pnp, Atp5if1, Rrm1, Glipr1, Ift140, Isg20, Cks2, Rsad2, Tuba4a, Igkv4-55, Sdf2l1, Chchd2l2, H3f5, Cdr2, Pdia4, Atp5pd, Fut8, Tmcc2, Snrpg, Psca, Ermap, Selenok,
H2az1, Tceal9, Ighg2b, Fkbp8, Stmn1, Ighg3, Spcs3, Cox6c, Rpl14-ps1, Coxfa4, Cd302, Lmo2, Serp1, Spta1, C1qtnf12, Bpgm, Ubb-ps, Pcna, Fen1, Cmas, Dek, Cd79b, Slc11a1, Klf1, Cd163,
Mycn, Igtp, Inhca, AW112010, Atp5pf, Hmbs, Ndufb4, Hspa5, Ahsp, Xbp1, Ppib, Ghitm, Igk, Ranbp10, Sec61g, Xpo7, Fam117a, Ucp2, Metap2, Tipin, Uros, Pdia3, Bud31, Ndufa1, Birc5,
Cyb5a, Ly6a, Ywhah, Ccnd3, Alad, B2m, Stx2, Uqcrh, Hba-a2, Fcna, Bcl2, Fhdc1, Igkv6-20, Ncapd2, Enpp1, Oaz1-ps, Laptm4a, Tmem14c, Ces2g, Lyn, Mrc1, Stard10, Gabarapl2, Cdk1, Igkv19-93,
Ptpn6, Rabac1, Igkv15-103, Mgst3, Kcnn4, Gpcpd1, Icam4, Cited2, Dynll1, Adgre1, Specc1, Serinc3, St6gal1, Rpl36a, Hck, Coro1b, Hmox1, Bnip3l, Trp53inp1, Hmgb1, Cox7a2, Fbxo9, Igkv8-30, Atp5f1b, Gstp1,
Ctse, Minpp1, Gm10269, Mrpl30, Rhd, H3f3a, Tspo, Rps27l, Rgcc, Rbm38, Igkv9-120, Arln, Acp5, Gmnn, Cst3, Prdx3, Fcgr4, Igk-V21, BC094435, Prdx2, Spcs2, Supt4b, Cdc25b, Slc40a1, Marchf2,
Spic, Ell2, Snca, Alas2, Ube2b, Hbb-b2, Ndufa13, Asf1b, Vcam1, Jchain, Blnk, Ccna2, Atp5mf, Ube2s, Abcg2, Aqp1, Trim10, Selenot, Creg1, Smc4, Gclm, Psmd14, Slc25a51, Hycc1, Il18,
Top2a, Tspo2, Tubb5, Hagh, Ca1, Tyrobp, Gm3579, Blvrb, Herpud1, Igkv6-23, Slc25a37, Ighg1, Calm2, Slc3a2, Pnp2, Adam33, Gpx4, Drg1, Dhrs11, Tent5c, Plaat3, Ear2, Hbb-b1, LOC433053, Dcaf12,
Rrm2, Tk1, Apoe, Dynlt1a, Isg15, Creld2, Nfe2, Nap1l4, Cers5, Cd24a, Saraf, Ppp1r15a, Hpf1, Igkv4-72, C1qc, Urod, Igkv6-14, Chil3, Fech, Gm6788, Ftl1, Cd5l, Serpina3g, Csf1r, Stmp1,
Atp5f1c, Ighg, Txndc5, Pla2g7, Dmtn, Rap1a, Selenop, Azin1, Hebp1, Vamp8, Rps26, Igkc, Txn1, Marco, Acsl5, Ctsb, Gypa, Igh-VJ558, Epor, Sdhb, Asah1, Tuba1b, Irf7, Asns, Cenpa,
Slpi, Ypel3, Slc4a1, Mkrn1, Mcm5, Mcm6, Mpp1, Rexo2, Slc38a5, Isca1, Iglv1, Mki67, Tram1, Bsg, Kel, Igkv6-15, Ighm, Ccl5, Ubac1, Pilrb1, Lig1, Gfi1b, Aldh1a1, C1qa, Epb41,
Cldn13, St3gal5, Igkv12-46, Fcer1g, Ube2o, H2ac23, Snx3, C1qb, Ube2c, Manf, Ly6c1, Hemgn, GM6453, Ncapg2, D17H6S56E-5, Ctsc, Gpsm2, Apobec3, Tmx1, Gpx1, Kpna2, Ms4a6d, Rpa1, Lbr, Igkv6-25,
Igsf6, Slc30a9, H2ax, Slbp, Hsp90b1, Ybx3, Gstm5, Pigq, Smc2, Hmgb2, Itm2b, Trim59, Fpr2, Micos10, Tal1, Cks1b, Nt5c3, Cox5b, Ccnb2, Mcm7, Cox6b1, Tnfsf12, Tgtp1, Ca2, Rhag,
Tfrc, Rpl26, Adipor1, Taldo1

Down-regulated or lower (271):
S100a8, Birc2, Procr, Satb1, Actg1, Cald1, Rps6-ps4, Msn, Atp5mc3, Napsa, Tgm2, Btk, Rps8, Rpl13, Eef1a1, Ptprc, Cr2, Erdr1x, Sf3b1, Cd79a, Ccl19, Mif, Adamts1, Cnn3, Socs3,
Gm10335, Rps24, Dtx1, H2-L, Cd83, Zbtb18, Etv3, Ccr6, Mt2, Rab4b, Ifi30, Cct2, Dazap2, Fau, Snrnp70, Rpl4, Rplp0, Ccl21a, Nup210, Ablim1, Cd274, Rpl37a, Rpl38, Rpl9, Eef1b2,
Igfbp7, Syngr2, Tagln, LOC630855, Bltp1, Gm6793, Rps18-ps6, Gm8225, Plac8, Slfn4, Larp1, Hsp90ab1, H3f3b, Psme1, Cd19, Dusp1, Rps15a, Klf2, Limd2, Cd22, Rpl13a, Uba52, Btg1, Efhd2, AY036118,
Rnf149, Pgam1, Fus, Acod1, Tpm3, Stard7, Rhob, Prdx5, Litaf, Rpl7, Timp1, Cyrib, 1200015M12Rik, Zfp36l1, Thbs1, Coro1a, Rps20, Rplp2, Arhgef1, Ptpn1, Tspan3, Psap, Cytip, Lsp1, Fos,
GM3601, Ptma, Tmsb10, Ngp, Ero1a, Marcksl1, Rplp1, Rpsa, Hspb1, Fabp5, Pabpn1, Gnl3, Akap12, Pdcd4, Ier3, Plaur, Emp1, Gm16409, Il1r2, Arpc5, Nfkbia, Ly86, Rpl27a, Sparc, Fam107b,
Macroh2a1, Srgn, Bhlhe40, Arhgdib, Nme2, Il1b, Laptm5, Htra1, Cd74, Arpc1b, Srsf5, Plekha1, Lcn2, Gm19579, Ccr7, Cfl1, Ifitm3, Trav9d-3, Snx17, Hp, Septin2, Mt1, Calm1, Cd53, Rps16-ps2,
Zfp36, Rpl23a, Stat3, GM19558, Rpl6, Junb, 3930401B19Rik, Egln2, Ccnl1, S100a4, Rpl23, Il4i1b, Clu, Lcp1, Dcn, Errfi1, Rps2, Lyz1, Ifitm1, Mfge8, Gm4076, Rps28, Hnrnph2, C4b, Rps4x,
Cd37, Pkm, 1200016E24RIK, Cxcl12, Lilrb4a, Myo1g, Gm5526, Rpl10a, Bgn, Tmsb4x, Vim, Col4a1, Rps3a1, Rpl39, Emb, Rps12, Ldha, Tpt1, Cxcl1, Gm5805, Ifitm2, Hnrnpk, S100a9, Dusp2, Actr2,
Birc3, Sidt2, Morf4l1-ps1, Selplg, Rpl17-ps10, Eef2, Clec4d, Malat1, Cxcl13, Gm13430, Shisa5, H2-T23, Gm10268, C3, Ddx50, Enpp2, Fscn1, Ddx6, Rpl41, Cmip, Igfbp4, Arpc2, LOC100503721, Arap2, E430024C06RIK,
Rps5, Serpine2, Rpl31-ps12, Txnip, Chchd2, Jund, Gnai2, H2-Ab1, Ppia, Ddx3x, Ctla2a, Coch, Ifi205, H2-Eb1, Irf8, Rps27a, S100a6, Pde4b, H2-Aa, Il6, Gm13889, Rps21, Rps29, Il33, Scd1,
Rpl17-ps9, Rgs1, Slc25a3, Bcam, Eif5a, Wnk1, Cxcl2, Tpm4, Ca3, Pabpc1, Eef1g, Lyz2, Stk17b, Rack1, Cd14, Saa3, S100a11, Hnrnpdl, Cfd, Gsn, Rpl35a
